zfx 17448993 embryonic stem cell lof mouse gpl1261 gds2718
Mus musculus, Enrichr library TF-LOF Expression from GEO

Study: GDS2718
Set type: genes differentially expressed after knockdown, knockout, mutation or overexpression of the named gene
Resource: http://www.ncbi.nlm.nih.gov/geo/

Up-regulated or higher (1164):
1110059G02Rik, 1700021A07Rik, 2310076G05Rik, 2810433D01Rik, 2900054C01Rik, 3010001F23Rik, 4632409D06Rik, 4833412K13Rik, 4833428L15Rik, 4921524J17Rik, 4930465K10Rik, 4930544M13Rik, 4930556A12Rik, 4931407J08Rik, 4932441P12Rik, 5031439G07Rik, 5033430I15Rik, 5730433N10Rik, 6030400A10Rik, 9530068E07Rik, A130040M12Rik, AA216953, Aacs, Abca14, Abca5,
Abca9, Abhd18, Abi1, Acot10, Acp2, Acsl4, Acta1, Acta2, Actc1, Actn1, Actr3, Acvr1c, Adam10, Adam12, Adamts12, Adamts2, Adamts4, Adamts5, Adamts1, Adamts6, Adamtsl1, Adgra2, Adgrl2, Adk, Adora2a, Aebp1,
Afap1, Aff1, Agl, Ahi1, AI256396, AI315686, AI504432, AI788586, AI837181, AI843639, AI854555, Aif1l, Akap13, Akr1a1, Akt3, Aldh18a1, Aldh1l1, Alkbh5, Ammecr1, Amotl1, Amotl2, Anapc16, Ang, Ank2, Ankhd1,
Ankrd1, Ankrd17, Antkmt, Antxr2, Anxa1, Anxa2, Anxa3, Anxa5, Ap1g1, Ap1s2, Ap3m1, Ap5m1, Apoc4, Aptx, Arap3, Arfip1, Arfip2, Arhgap1, Arhgap28, Arhgdib, Arhgef12, Arhgef2, Arhgef28, Arhgef7, Arl4a,
Arl4c, Armcx3, Arpc1b, Arpc2, Arpc5, Arrb1, Asah1, Asb14, Ascc2, Asrgl1, Asxl3, Atl1, Atp10d, Atp2b1, Atp6v1a, Atp6v1d, Atp6v1e1, Atp6v1h, Atxn1, Atxn1l, Atxn7, Atxn7l3b, AU040320, AU042950, AV000840,
AV318383, AV332226, AV341977, Avpr1a, AW539389, AW553541, Axin2, Axl, B130021B11Rik, B2m, B3GNT1, B3gnt5, B3gnt9, B4galt7, Bach1, Bach2, Bag2, BB016042, BB037433, BB044088, BB115446, BB168244, BB266580, BB350401, BB364789,
BB374930, BB409477, BB457124, BB471595, BB521597, BB527979, BB656631, BB657751, BB767109, Bbs4, Bbx, BC030500, Bcar1, Bcl10, Bcl11a, Bcl2l11, Bdh1, Bdnf, BE200144, BE992966, Bend6, Bet1l, BF147024, BG069807, BG070194,
BG070581, BG228218, Bgn, BI076661, Birc6, Bloc1s6, Bltp3b, BM204670, BM243375, Bmp1, Bmp2k, Bmp4, Bnip2, Btg1, C030023E24Rik, C77144, C78859, C79246, C87114, C87436, Caap1, Cab39, Cadm1, Cald1, Calm1,
Calu, Camk2g, Capn2, Capza1, Carhsp1, Cask, Caskin1, Casp7, Cav2, Ccdc80, Ccdc88a, Ccm2, Ccn1, Ccn2, Ccn4, Ccnd1, Ccnd2, Ccng2, Ccni, Ccr2, Cd109, Cd151, Cd248, Cd24a, Cd40,
Cd44, Cd47, Cd99l2, Cdc42, Cdh10, Cdh11, Cdh13, Cdh2, Cdk14, Cdk16, Cdk17, Cdk6, Cdkn1c, Celf2, Cep170, Cert1, Ces1f, Cfap53, Cfl2, Cflar, Cgrrf1, Ch25h, Chmp1b, Chmp4b, Chmp5,
Chpf2, Chst11, Chsy1, Cited1, Cited2, Clasp1, Clcn5, Cldn12, Cldn34b2, Clu, Cmpk1, Cmtm3, Cnn1, Cnn2, Cnn3, Cnot6, Cnppd1, Cntd1, Cntrl, Col11a1, Col14a1, Col1a1, Col1a2, Col4a1, Col4a2,
Col4a3, Col4a5, Col4a6, Col5a1, Col7a1, Col8a1, Commd6, Copa, Copb2, Cops5, Coq10b, Cotl1, Cp, Cpa4, Cpeb2, Cpm, Cpne2, Cpne8, Cramp1, Creb3, Creb3l2, Crem, Crispld2, Cryaa, Cryab,
Csf1, Csnk1e, Csnk1g3, Csnk2a2, Csrp1, Ctbp1, Cthrc1, Ctnnd2, Ctps1, Ctsc, Ctso, Cttn, Cttnbp2nl, Cxadr, Cxcl1, Cyb5r3, Cyfip1, Cyld, Cyp1b1, D030041H20RIK, D11Ertd49e, D130062J21Rik, D4Ertd179e, D530037H12Rik, Dab2,
Dach1, Dbn1, Dcbld2, Dclk1, Dctn5, Dctn6, Dcun1d4, Ddah1, Ddx54, Diras1, Dixdc1, Dlc1, Dlg1, Dlgap4, Dnaaf9, Dnajb4, Dnajc10, Dock11, Dock4, Dock5, Dpep1, Dpysl2, Dram2, Dsp, Dtna,
Dusp14, Dusp5, Dusp8, Dync1li2, Dynlt3, Dyrk2, Dzip3, Eaf1, Ebag9, Ecm1, Edil3, Eeig2, Efemp2, Egfr, Ehd2, Ehd4, Eif4ebp2, Eif5, Eif5b, Elavl2, Elfn1, Emilin1, Emx2, Enam, Endod1,
Nbl1, Epb41l3, Epha7, Eps15, Erbin, Erc2, Ereg, Errfi1, Esd, Esf1, Ets1, Etv3, Etv6, Extl2, Eya4, Fabp5, Fam107b, Fam13b, Fam181b, Fam20a, Fam76b, Fat4, Fbln2, Fbn1, Fbn2,
Fech, Fermt2, Fez2, Fezf2, Fhl1, Filip1l, Fkbp10, Fkbp1a, Flnb, Flnc, Flrt2, Flt1, Flt4, Fnbp1l, Fndc3a, Fndc3b, Fndc3c1, Fos, Fosl2, Foxc1, Foxd2, Frg1, Fscn1, Fstl3, Furin,
Fv1, Fyn, Fzd1, Gabarap, Gabra2, Gabre, Gadd45b, Gadd45g, Gal3st4, Gap43, Gas1, Gbp2, Gbp2b, Gbp8, Rgs16, Gdi2, Gdnf, Gfpt1, Ghr, Gla, Gli3, Glipr2, Glrp1, Gls, Gm10128,
Gm7334, Gm8273, Gm8894, Gmip, Gnai2, Gnai3, Gnao1, Gnas, Gng2, Gpc4, Gpc6, Gpr137b, Gpr137b-ps, Gpr146, Gpr19, Gpx7, Gpx8, Gramd1a, Gramd2b, Grb10, Greb1, Gria3, Grina, Grk4, Gsdme,
Gsn, Gsto1, Gtf2a1, Gtpbp10, Gulp1, Gusb, H13, H2-D1, H2-L, H2bc4, H6pd, Hacd1, Hba-a2, Hbb-y, Hbegf, Hdac7, Herc3, Hes1, Hexa, Hipk3, Hmcn1, Hmga2, Hmgb3, Hoxa1, Hs6st2,
Hsd17b7, Hsdl2, Hspa4l, Hspb2, Hspb8, Dap, Idi1, Ier3, Ier3ip1, Iffo2, Ifi202b, Ifit2, Ift56, Igf1r, Igf2bp2, Igfbp4, Igfbp5, Igfbp7, Igkv6-15, Ikzf2, Ikzf5, Il10rb, Il11, Il15ra, Impa1,
Ino80c, Inpp5a, Ints6, Iqschfp, Irf2bp2, Irs1, Isca1, Itga1, Itga5, Itga7, Itgav, Itgb1, Itgb5, Itgb8, Itgbl1, Itm2c, Itpripl2, Jag1, Jak2, Jdp2, Jpt1, Kcnf1, Kcnmb4, Kctd10, Kdelr3,
Kdm6b, Kdr, Kif13a, Kif1b, Kif21b, Kif5c, Kirrel1, Klc1, Klf6, Klf7, Klhl18, Klhl22, Klhl28, Klhl30, Klhl6, Klhl9, Klrc1, Kpna4, L3mbtl3, Lamb1, Lamp2, Lats2, Lbh, Lce1h, Lgmn,
LHFP, Lipa, Litaf, LOC552876, Lox, Loxl2, Lpar6, Lpp, Lrig1, Lrig3, Lrit2, Lrp1, Lrrc59, Lrrc8b, Lrrk1, Lrrn1, Lsp1, Ltbp1, Ltbp2, Lysmd3, Lzts2, Maf, Maff, Magi2, Magt1,
Mak16, Malat1, Man1a2, Map3k20, Map4, Map4k4, Map4k5, Mapk6, Mapre1, Marchf7, Marchf8, Marcks, Masp1, Mast4, Mbd2, Mbnl1, Mbnl2, Mcts1, Mdfic, Meak7, Med25, Mef2a, Meg3, Megf10, Meis2,
Mest, Metrnl, Mex3a, Mex3c, Mex3d, Mfap2, Mfge8, Mfsd1, Mfsd2a, Mgll, Miat, Micall1, Mindy2, Mir100hg, Mknk2, Mllt11, Mllt3, Mmd, Mmgt1, Mmp14, Mmp16, Mmp2, Mmp3, Mndal, Mob4,
Morc4, Morrbid, Mprip, Msn, Msrb3, Mtch1, Mthfr, Mtmr6, Mvp, Mxra7, Myh10, Myh7, Myh9, Myl12a, Myo1b, Myom1, Nabp1, Naglu, Nap1l2, Nat8l, Nav1, Nbea, Ncam1, Ndn, Ndrg1,
Ndrg4, Ndst1, Necap1, Nedd4, Nedd9, Nefm, Nek6, Neu3, Neurod2, Nexn, Nfkbia, Nherf1, Nhlrc3, Nifk, Nisch, Nkain1, Nkapl, Nmt2, Nnat, Nnt, Noct, Nog, Notch2, Nox4, Npnt,
Nrcam, Nrep, Nrip1, Nrp1, Nrp2, Nts, Nuak1, Nupr1, Oat, Ociad2, Odf1, Id3, Osbpl5, Otud1, Otud6b, Otud7b, P3h1, P3h4, P4ha1, Pafah1b1, Pafah1b2, Pakap, Palld, Pam, Pappa,
Papss2, Pard6b, Parp11, Parp3, Patj, Pawr, Pbxip1, Pcdh18, Pcdh19, Pcdh7, Pcdhb16, Pcdhb22, Pcdhb3, Pcdhb7, Pcsk5, Pcsk7, Pcyox1, Pcyt1a, Pdcd6ip, Pde4dip, Pde5a, Pdgfc, Pdlim2, Pdlim5, Pdpr,
Pds5b, Pdzrn3, Pea15a, Pear1, Pgm2l1, Phactr4, Phc2, Phf3, Phlda1, Phldb1, Phldb2, Pid1, Pik3c2a, Pik3r3, Pip4k2a, Pip4p2, Pip5k1a, Pitrm1, Pkdcc, Pkp2, Pla2g4a, Plagl1, Plat, Plaur, Plec,
Plekhg2, Plin2, Plod2, Plscr3, Plscr4, Plxdc2, Pmepa1, Polq, Polr1e, Pou3f4, Ppfibp1, Ppic, Ppm1l, Ppp1r12a, Ppp2r1a, Ppp2r5b, Ppp3ca, Ppp3cc, Prcp, Prdx6, Prep, Prickle1, Prkar1a, Prkce, Prkd1,
Prkd3, Prm3, Procr, Prom1, Prr9, Prrc1, Prrx2, Prss23, Cap1, Psmb10, Psmc2, Psmc3, Psme1, Pstpip1, Ptbp3, Ptgs2, Ptpn11, Ptpn12, Ptpn14, Ptpn21, Ptprd, Ptprz1, Pxdc1, Pmp22, Tns1,
Pygo2, Qsox1, Rab11a, Rab12, Rab2a, Rab2b, Rab33b, Rab5a, Rab6a, Rabl3, Rap1b, Rap1gds1, Rasa3, Rassf6, Rbm20, Rbm22, Rbm39, Rbm46, Rbms1, Rbms3, Rdh10, Reep3, Reep5, Rell1, Relt,
Rgp1, Rgs17, Rhob, Rhod, Rhoj, Rhoq, Rhou, Ric1, Rassf4, Rin3, Ripk2, Rlim, Rnase4, Rnd3, Rnf128, Rnf19a, Sag, Ro60, Rock1, Rock2, Rpl13, Rprm, Rps6ka3, Runx1, Rusc1,
Rwdd4a, S100a1, S100a10, S100a11, S100a4, S100a6, Samd4, Samhd1, Sash1, Scarb2, Scd2, Scel, Scn2a, Sdcbp, Sdf4, Sec22b, Sec23b, Sec24d, Selenow, Sema3b, Sema3c, Sema3d, Sema3e, Sema5a, Septin11,
Septin2, Serf1, Serinc3, Serpina1f, Serpinb9, Serpinb9b, Serpine1, Serpinf1, Serpinh1, Setd7, Aig1, Sez6l2, Sfpq, Sfxn3, Sgce, Sgk1, Sh3bgr, Sh3bgrl, Sh3bgrl2, Sh3yl1, Shisa5, Shroom2, Sik3, Sir2l1, Slc25a24,
Slc25a30, Slc25a4, Slc25a45, Slc25a51, Slc30a7, Slc35a2, Slc40a1, Slc5a3, Slc5a8, Slc7a6, Slco5a1, Slit2, Smad1, Smap1, Smim3, Smim30, Smtn, Snai2, Snap23, Snrnp200, Snx18, Snx30, Snx33, Snx6, Snx7,
Socs5, Sorbs1, Sorbs2, Sorcs2, Sox11, Sox6, Sox9, Sp8, Spcs3, Specc1, Spop, Spout1, Spred3, Spring1, Sprr3, Spsb1, Sptan1, Srgap1, Sri, Srpk3, St6gal1, St7, Stag1, Stat1, Stk17b,
Stk4, Stmn2, Stn1, Strip1, Stx2, Stx3, Stx5a, Stx6, Stxbp1, Sult1d1, Suv39h1, Svs6, Syap1, Sypl2, Syt11, Tacc1, Tagln, Tagln2, Tax1bp3, Tbc1d1, Tbc1d8b, Tbccd1, Tbcd, Tbl1x, Tbp,
Tceal8, Tceal9, Tcerg1l, Tcf12, Tcf7l2, Tcn2, Tcta, Tek, Tenm3, Terf2, Tes, Tex16, Tgfb1, Tgfb1i1, Tgfb2, Tgfbi, Tgoln1, Thbs1, Thbs2, Thsd4, Thsd7a, Tigar, Timp1, Timp2, Timp3,
Tjp1, Tll1, Tm2d1, Tmcc3, Tmed11, Tmed2, Tmed5, Tmem128, Tmem132a, Tmem144, Tmem150c, Tmem164, Tmem181c-ps, Tmem200c, Tmem245, Tmem33, Tmsb10, Tmtc3, Tmx1, Tmx3, Tnc, Tnfrsf12a, Tnfrsf19, Tnfrsf9, Tnfsf10,
Tnrc18, Tollip, Tomm70a, Tor1aip1, Tor1aip2, Tpbg, Tpm1, Tpm2, Tpmt, Tpp1, Tpp2, Tram1l1, Trappc10, Trappc8, Trav6-3, Trem1, Triap1, Trib2, Trim3, Trim35, Trim47, Trim56, Trio, Tsc22d1, Tsc22d2,
Tspan2, Tspan6, Tspan7, Tspo, Tstd3, Ttc28, Ttc3, Ttll1, Tubb6, Tulp4, Twf1, Txndc5, Txnl4a, Txnrd1, Uba1, Uba6, Ubash3b, Ube2d1, Ube2e2, Ube2h, Ube2i, Ugcg, Ugdh, Umad1, Upk3a,
Usp14, Usp32, Usp47, Utp15, Vamp4, Vapb, Vash1, Vash2, Vcan, Vcl, Vcpip1, Vgll3, Vgll4, Vim, Vmp1, Vopp1, Vps26c, Vps33a, Vps36, Vwa5a, Vwce, Washc5, Wdfy1, Wdpcp, Wdr1,
Wdr11, Wdr26, Wdr45, Wdr6, Wipi1, Wls, Wnt4, Wnt5a, Wnt9a, Xlr4c, Xpnpep1, Yaf2, Ypel5, Zbtb1, Zbtb18, Zbtb33, Zbtb4, Zbtb42, Zc4h2, Zdhhc2, Zeb2, Zfand3, Zfand6, Zfhx3, Zfp260,
Zfp386, Zfp422, Zfp451, Zfp521, Zfp697, Zfp715, Zfr, Zhx3, Zmiz1, Zmynd8, Zswim6, Zwint, Zyx

Down-regulated or lower (1165):
1110018N20Rik, 1427794_AT, 1428670_AT, 1810013D15Rik, 2010001A14Rik, 2210016H18Rik, 2510002D24Rik, 2610005L07Rik, 2610020P09Rik, 2610301H18Rik, 2610318N02Rik, 2610319H10Rik, 2610528J11Rik, 2810421E14RIK, 2810427A07Rik, 2900060N12Rik, 4921517D16Rik, 4930413G21Rik, 4930414N06Rik, 4930485E13Rik, 4930485G23Rik, 4930526L06Rik, 4930557J02Rik, 4931409D07Rik, 4932439E07Rik,
5033406O09Rik, 5230400M03Rik, 5730408K05Rik, 5730410E19RIK, 5830469G19Rik, 5930436O19Rik, 6030422H21Rik, 6230426I18Rik, 8030425K09Rik, 8030453O22Rik, 9430013L17Rik, 9430025N12Rik, 9530025L08Rik, 9630002A11Rik, 9930017N22Rik, A030007N12Rik, A430102J17Rik, AA409587, AA517650, AA597087, AA645497, Aard, Aasdhppt, Aass, Abcb6,
Abcb8, Abcc4, Abtb3, Acaa2, Acat1, Accsl, Acer3, Aco1, Acp6, Acsbg3, Add3, Adipor2, Agk, Ahctf1, Ahcy, AI427801, AI503301, AI506321, AI526849, AI848319, Aifm1, Akap19, Akr1b1, Alkbh6, Alox5ap,
Alpl, Alyreffm10, Anapc5, Ankrd11, Ankrd35, Anln, Anp32b, Ap1g2, Aplp1, Apobec2, Aqp3, Aqr, Araf, Arglu1, Arhgap11a, Arhgap4, Arhgef39, Arid1a, Arl6ip1, Arl6ip6, Armc9, Arxes1, Ash2l, Aspm, Ass1,
Atad1, Atad3a, Atad5, Atf2, Atf7ip2, Atmin, Atox1, Atp11a, Atp11b, Atp13a3, Atp1b2, Atp2a3, Atp5f1e, Atp5me, Atp8a1, Atp9b, Atrx, Rad54l, Atxn7l2, AU014972, AU014973, AU016662, AU018091, AU019852, AU046084, Aurkc,
AV045102, AV174022, AV260557, AV271189, AV294722, AV307358, AV312048, AV316207, AV353171, AV377040, Avpi1, AW538077, AW542000, AW552696, Axin1, B230214O09Rik, B230307C23Rik, B3gnt2, B3gnt7, B4galt5, B4galt6, B830008J18RIK, B9d1, Baat, Bacc1,
Banf1, BB005408, BB022048, BB026943, BB041057, BB066943, BB084593, BB121616, BB125181, BB150653, BB155713, BB167439, BB198440, BB201495, BB210964, BB211820, BB229546, BB235388, BB265744, BB314321, BB366156, BB432628, BB438847, BB462772, BB471557,
BB474515, BB475728, BB476118, BB521034, BB538816, BB551256, BB555069, BB667934, BB712583, BB727879, BB731108, BC080696, BC094435, Bcam, Bcap31, Bcat2, Bckdhb, Bcl7a, BE133856, BE331869, BE623057, BE686439, BE947725, BE979398, BF715246,
BG063268, BG064153, BG065559, BG065620, BG065719, BG066267, BG067658, BG067883, BG068720, BG069057, BG069462, BG069729, BG069783, BG071428, BG073919, BG075886, BG084733, Bhlhe41, BI793615, Bltp1, Bltp2, Blvrb, BM117103, BM196755, BM203526,
BM239981, BM240017, BM248857, BM251084, Bnipl, Bptf, Braf, Brca1, Brca2, Brd8, Bspry, Btf3, Bub1, Bub1b, Bzw2, C030005H24Rik, C130015C19, C130034I24Rik, C230037E05RIK, C530025M09Rik, C77789, Ca4, Cabcoco1, Cacna1s, Calca,
Canx, Capn10, Capn15, Capn5, Capn7, Caprin2, Caps2, Cpb2, Cbfa2t2, Cbx7, Ccdc166, Ccdc18, Ccnb1ip1, Ccne1, Ccnf, Ccnt2, Cd9, Cdc20, Cdc25a, Cdc7, Cdca3, Cdca5, Cdk1, Cdkn3, Cds1,
Cdt1, Cdyl2, Ceacam1, Ceacam2, Cecr2, Celf5, Cenpa, Cenpf, Cenpv, Cep68, Cep76, Cers2, Ces2e, Cgas, Cggbp1, Chchd1, Chchd10, Chd4, Chd6, Chfr, Chka, Chpt1, Churc1, Cibar1, Cisd1,
Clcf1, Clcn2, Clcn7, Cldn3, Cldn6, Cldn7, Clec1a, Clgn, Clip4, Cln3, Clpp, Clstn1, Clstn3, Cluh, Cngb1, Cnnm2, Cnot6l, Cnpy2, Col17a1, Colgalt1, Coprs, Cops4, Cox5a, Cox6b2, Cox7a2,
Cox8a, Cphx1, Cpt1a, Cripto, Crtap, Ctbp2, Ctdspl2, Cth, Ctps2, Ctu2, Cux1, Cxxc1, Cyb5r1, Cyp2c70, Cyp7b1, D130084N16Rik, D13Ertd37e, D16Ertd778e, D17H6S56E-5, D230019N24Rik, D4Ertd264e, D5Ertd301e, D630038D15Rik, D7Ertd143e, D7Ertd183e,
D8Ertd54e, D8Ertd56e, Dancr, Ddhd2, Ddx11, Ddx20, Ddx39a, Ddx3y, Ddx43, Dek, Dgcr2, Dgke, Dgkz, Cit, Dhrs3, Dhx16, Dhx30, Diaph1, Dido1, Dkc1, Dll1, Dlst, Dmtn, Dnajc1, Dnajc15,
Dnm3, Dnmt3a, Dop1b, Dpcd, Dpp4, Dppa4, Dpy19l1, Dsg2, Dtl, Dtwd2, Dtymk, Dusp9, Duxbl1, Dvl2, E2f1, Ebf1, Ecel1, Eci1, Eci2, Eef1akmt1, Eif1ad6, Eif2d, Eif4a3, Elac2, Elob,
Elovl5, Elovl6, Emg1, Enpp3, Epas1, Epb41, Epb41l5, Epcam, Epha1, Ephx2, Eqtn, Ercc6l, Ercc8, Erdr1x, Erlin1, Ero1a, Esyt3, Etl4, Etnk1, Etv5, Evc, Evc2, Evi5, Ewsr1, Exosc4,
Ezr, Fam110b, Fam135a, Fam169a, Fancd2, Farp2, Fastkd2, Fbln1, Fbxl3, Fbxo15, Fbxo22, Fbxo34, Fcgr2b, Fcho1, Fdft1, Fgd1, Fgd4, Fgf17, Fgf4, Fgf8, Fhip1b, Fignl1, Fkbp2, Fmc1, Fmn2,
Fmr1nb, Fnbp4, Folr1, Foxp1, Fsaf1, Fundc1, Fut9, Fzd7, Fzr1, Gab1, Gabarapl2, Gart, Gas5, Gas7, Gata4, Gbx2, Gca, Gcat, Gcn1, Gdf3, Get4, Gga3, Ghrl, Gins2, Gk,
Glo1, Glrx3, Glud1, GM10114, GM11237, Gm11544, Gm13057, Gm13238, Gm17586, Gm17669, Gm19313, Gm1995, GM20265, Gm20274, Gm20319, Gm2461, Gm4349, Gm4371, Gm7969, Gm8615, Gm9564, Gm9925, Gmps, Gna12, Gon4l,
Gpa33, Gpat2, Gpd2, Gphr, Gpr143, Grik5, Gsdma2, Gspt1, Gstp1, Gtf3c2, Gtsf1, Gtsf1l, H19, H2-Ob, H3c1, H3c11, H3f3b, Hacd2, Hadhb, Hagh, Haghl, Hcfc1, Heatr1, Heatr3, Helb,
Hells, Helq, Hes6, Hgh1, Hibadh, Hic2, Higd2a, Hint1, Hip1r, Hira, Hmgb2, Hmgcr, Hnrnpa2b1, Hnrnpd, Hnrnpr, Hnrnpul1, Hook1, Hoxb1, Hsd17b10, Hsd17b11, Hsd17b12, Hsf1, Hspa8, Hunk, Icam1,
Idh3a, Ifitm1, Ift22, Ift25, Igbp1, Igfbp3, Igsf23, Il7r, Ina, Ino80e, Inpp5b, Inpp5d, Ints3, Ipmk, Ipo8, Iqcb1, Iqcm, Iqgap1, Irak3, Irx4, Itch, Itpka, Jade1, Jakmip1, Jam2,
Jarid2, Jmjd7, Jmjd8, Kat2b, Kbtbd8, Kcnk1, Kcnk5, Kctd14, Kdelr1, Kdm2b, Kdm4c, Khdc3, Kif11, Kif2a, Kif2c, Klf4, Klf9, Klhl7, Kmt5a, Kmt5c, Krtap4-1, Krtap4-20, Krtcap2, Krtcap3, L3mbtl2,
Lama5, Lamc1, Lamtor2, Larp1, Larp4, Ldhb, Ldlrap1, Lefty1, Lefty2, Letm1, Lgals6, Lig1, Lin54, Lin7b, Lipc, Liph, Lmx1a, LOC100504348, LOC100504949, Lpcat1, Lpgat1, Lrpap1, Lrrc34, Lrwd1, Ltbp4,
Maco1, Mad2l1, Maf1, Maneal, Map1lc3b, Map3k12, Map7, Marf1, Mat2a, Matr3, Mavs, Mcf2, Mcm2, Mcm3, Mcm7, Mcmbp, Megf8, Melk, Men1, Mff, Mfng, Mif, Miga1, Mindy1, Mir124a-1hg,
Mirg, Mis18bp1, Mix23, Mki67, Mkrn1, Mllt10, Atr, Mmrn2, Mnd1, Pfn2, Mpi, Mpp7, Mroh2a, Mrpl18, Mrpl19, Mrpl2, Mrpl20, Mrpl4, Mrpl42, Mrps14, Mrps15, Mrps16, Mrps17, Mrps24, Mrps5,
Msh2, Msh3, Msh6, Msi1, Mtcl1, Mtdh, Mtf2, Mtfr1, Mthfd2, Mtmr7, Mtss1, Mtus2, Mvb12b, Myg1, Myo1f, Naa15, Nadk, Nanog, Nasp, Nat8f2, Ncaph2, Nckap1l, Ncoa1, Ncor1, Ndc1,
Ndnf, Ndufa10, Ndufa7, Ndufab1, Ndufb11, Ndufc1, Ndufs4, Neat1, Nectin2, Nelfa, Neo1, Neurod1, Nfu1, Nfx1, Ngly1, Nipal3, Nipbl, Nipsnap1, Nodal, Nop53, Nop56, Notch4, Notum, Nphs1, Nr0b1,
Nr2f1os, Nsl1, Nucb1, Nudt16l1, Nufip2, Nup210, Nup85, Nusap1, Nutf2-ps1, Obox6, Obscn, Odf2, Ogfod3, Ogfrl1, Oip5os1, Olfml1, Oog1, Nrp, Otx2, P2rx7, Pacc1, Pald1, Pank1, Pard3, Parp1,
Parvb, Pax6, Pcmtd1, Pcx, Pdcd11, Pdcd2l, Pdcd7, Pde1b, Pdk1, Pdpn, Pgap2, Pigf, Pgls, Pgrmc2, Phc1, Phf2, Phf20, Phlpp2, Pierce1, Pign, Pigo, Pin1, Pink1, Pipox, Pitpnc1,
Pkp3, Pla2g10, Pla2g15, Pla2g4c, Plac9, Plagl2, Platr10, Plcd1, Plekhm1, Plp1, Plppr4, Plxdc1, Plxna3, Plxnc1, Pm20d1, Pmm1, Pnpla1, Pnpla6, Pola2, Poldip2, Polr1a, Polr1f, Polrmt, Pom121, Pomt1,
Pop5, Porcn, Pou2f1, Pou3f1, Ppih, Ppm1g, Ppm1m, Ppp1ca, Ppp1r8, Ppp1r9a, Ppp2r5c, Ppp5c, Ppt1, Pptc7, Prdm5, Prickle4, Prim1, Prkar1b, Pkd2, Prpf4b, Prps1l3, Prrg3, Prrt3, Prss42, Prxl2b,
Psma1, Psmb3, Psmd7, Psmd9, Psme4, Psmg2, Ptch1, Ptdss2, Ptges2, Ptprf, Ptprv, Ptrhd1, Pttg1, Pwwp3a, Pycard, Pycr2, Qars1, Rab24, Rab26, Rabac1, Rabepk, Rabl6, Rack1, Rad18, Rangrf,
Rbm3, Rbm4, Rbx1, Rcc2, Rdh11, Rdh14, Rdx, Rec8, Reep4, Resf1, Resp18, Retsat, Rfc4, Rfc5, Rhbdd3, Rimklb, Riok3, Rlig1, Rnase2b, Rnaseh2c, Rnf125, Rnf17, Rnf187, Rnf4, Rnf8,
Ror2, Rpa1, Rpl13a, Rpl28, Rpl41, Rpl5, Rpl9, Rprd1a, Rprd2, Rps27, Rps6ka1, Rps6kb1, Rps7, Rps8, Rrp1b, Rsbn1, Rybp, S100pbp, Sall1, Sall4, Samm50, Sart3, Scaf8, Scamp1, Scara5,
Tdh, Sec61a2, Selenot, Sem1, Sema3f, Semg1, Senp1, Sephs2, Serbp1, Serpini1, Set, Sf3b3, Sfxn2, Sgo1, Sgpl1, Sgpp1, Sh3d19, Sh3gl2, Shmt1, Sigmar1, Simc1, Sin3b, Six1, Skp2, Slc11a2,
Slc12a5, Slc12a7, Slc16a1, Slc16a3, Slc18b1, Slc23a2, Slc25a11, Slc25a33, Slc25a36, Slc25a39, Slc25a5, Slc26a6, Slc29a1, Slc29a2, Slc2a1, Slc2a3, Slc35a1, Slc35a3, Slc35d1, Slc37a1, Nat2, Slc39a10, Slc3a2, Slc44a1, Slc45a4,
Slc49a4, Slc6a13, Slc72a1, Slc75a1, Slc7a3, Slc9a8, Slco1a5, Smarcal1, Smc2, Smim11, Smpd4, Smyd4, Snhg1, Snhg4, Snhg7, Snhg8, Snord104, Snrnp48, Snrpg, Soat2, Socs2, Sox1, Sp1, Speer4cos, Spesp1,
Spink1, Spint1, Spint2, Spred1, Sprr2a2, Srebf2, Srgn, Srpra, Srrm1, Srsf1, Srsf2, Srsf3, Ssc4d, Ssr4, Sstr1, St14, Stim1, Stmn1, Stradb, Styxl2, Sugp2, Sulf2, Sun1, Supt6, Susd4,
Suv39h2, Sybu, Syce1, Syce2, Syncrip, Syngr2, Syt16, Taf1d, Tamalin, Tamm41, Tars3, Tbc1d5, Tbca, Tbrg4, Tbx19, Tbx3, Tcf7, Tcstv2c, Tdpoz1, Tecr, Tenm4, Tet1, Tet2, Tex19.1, Tfdp2,
Tfpi, Tgtp2, Thnsl2, Thrap3, Timm8a2, Tlcd4, Tle4, Tle5, Tlk1, Tlk2, Tlr7, Tm7sf3, Tmem147, Tmem209, Tmem214, Tmem231, Tmem254, Tmem256, Tmem38b, Tmem39a, Tmem40, Tmem41b, Tmem97, Togaram2, Tomm7,
Topbp1, Tor1b, Tpd52, Tpr, Tpx2, Traf2, Trak1, Trap1, Trap1a, Trappc2l, Trh, Trim13, Trip12, Trmt112, Trmt1l, Trps1, Tsen2, Tspan13, Tspoap1, Tsr2, Ttc19, Ttc39b, Ttf1, Ttf2, Ttn,
Ttpa, Tubgcp5, Tug1, Txnip, Tyro3, U2af1, Ubash3a, Ube2a, Ube2d3, Ube2s, Ubqln4, Ubr5, Ubr7, Umps, Ung, Upp1, Uqcc1, Uqcc6, Uqcrb, Uqcrc1, Urah, Urgcp, Uri1, Use1, Ush2a,
Usp11, Usp17la, Usp7, Utp14a, Vars2, Vax2, Vdac1, Vps4a, Vrk2, Wbp11, Wdr13, Wdr43, Wdr5, Wwp1, Xbp1, Xkr5, Xkr8, Xylt2, Y17678, Yif1a, Yipf4, Yipf5, Ythdc1, Zbed6, Zbtb40,
Zbtb44, Zc3h8, Zcchc4, Zfp1008, Zfp148, Zfp229, Zfp264, Zfp267, Zfp268, Zfp292, Zfp318, Zfp352, Zfp42, Zfp423, Zfp445, Zfp568, Zfp598, Zfp60, Zfp667, Zfp692, Zfp729a, Zfp746, Zfp934, Zfp961, Zfp982,
Zfp991, Zfx, Zic2, Zic5, Zmym1, Zmynd11, Znf41-ps, Znhit3, Znrd2, Zscan10, Zscan22, Zscan4a, Zw10, Zwilch
